Nutlin-3 at 10 μM  GSE72359 mcf7:474
Homo sapiens, Enrichr library MCF7 Perturbations from GEO

Study: GSE72359
Set type: genes differentially expressed in MCF7 cells after a perturbation
Resource: http://www.ncbi.nlm.nih.gov/geo/

Up-regulated or higher (256):
OCIAD2, FAT1, CPE, VAMP8, CD24, GATA3, PPIC, CAV2, XPC, PTTG1IP, RPL36AL, ATOSA, CD59, S100A10, ERRFI1, PIK3R3, FIS1, DYNLT1, BEX3, H2BC12L, TSPAN31, DUSP11, SMIM14, HSPA5, NBPF10,
FXYD3, KLF4, STC2, SNAI2, ANXA2P2, ZNF217, RRM2B, CLDN1, S100A11, PSAP, BZW2, MYO1B, DKK1, TOMM7, ID3, RASGRP1, OSR2, ANXA2, ZMAT3, RPL27, CDH1, PNRC1, CAV1, S100A14, SYTL2,
EIF3H, IER3, CCNG1, SULF2, LGALS3, TP53INP1, PMEPA1, KRT8, RAP2B, ATP1B1, GABARAPL2, TMSB10, TUBB3, H2BC21, ARPC3, MYL12B, CDKN1A, APPBP2, RTN4, STOM, RPL29, DDIT4, GRN, AMOTL2, RND3,
FDXR, TACSTD2, ITM2B, PAM, KRT19, RPL36, EDF1, TUBA1A, CETN2, GTF3C6, TRIAP1, YWHAZ, EIF2B2, CHST15, HSPB1, RPL3, GTF2IP1, MIR22HG, MKNK2, TNFRSF12A, ARPC1B, FTH1P5, RPL19, RPS27L, AGR2,
COX6C, EEF1D, TOB1, PRICKLE2, CHMP3, LAMTOR1, BAG1, ATOX1, MIR21, GDF15, SCRIB, GASK1B, GBE1, MOSPD1, SLC38A2, HIF1A, MLPH, SLC26A2, HIGD1A, YPEL5, PRSS23, C19orf33, SCUBE2, PLK2, MDM2,
CEBPB, RPL26, FHL2, MSMO1, SH3BGRL, EI24, RHOC, KLF10, S100A13, LAPTM4A, UGDH, S1PR3, LASP1, PERP, LOC728825, CAPN2, GADD45A, PROM2, PPP1R15B, GSTM3, SEC61B, OXTR, RAB10, SUCO, SSR4,
CCND1, IRF2BPL, PHLDA2, PPM1D, NACA, LXN, PAPSS2, GPR87, ALDH1A3, TMBIM6, RPS8, SLC12A2, DDX47, MT-CO1, ABAT, HSPB8, CEMIP2, CD63, ADIRF, RPL13A, SERTAD1, RPL22L1, ETFA, INHBB, BAX,
NME1, MARCKSL1, MIMS2, ITGAV, UQCRB, RNASEK, BASP1, RBMS1, PRDX1, MAP1LC3B, DDB2, BLOC1S2, TNFRSF11B, MAGED1, EID1, MYOF, ARPC2, CLIC3, PABPC3, TAX1BP1, SEMA3C, DSP, NBPF9, PTPRK, KTN1,
H2AC19, LPCAT1, EFR3A, COL3A1, S100A16, GPRC5A, MYL12A, NDUFS5, KRT10, TAX1BP3, PRAG1, RDX, NINJ1, RPL34, UCP2, GNG10, CHMP5, SESN1, RPL11, BAG3, H2BC12, IER2, TUBB6, NBPF15, MFSD1,
SFN, EEF2, NORAD, ISCU, OST4, DYNLT3, SH3BP5, ANXA4, BTG1, DYNLL1, GYG1, NPTN, ATP2B1, TP53I3, RAB1A, TCEAL4, COTL1, RNF11, NOP53, CDIPT, H2BC5, PDLIM1, SAT1, IER5, TIMP1,
TIGAR, SERINC5, KRT18, TST, SDC4, FTH1

Down-regulated or lower (344):
POLE2, DBF4, LSM6, FOXM1, PCLAF, SNHG19, CRNDE, LMNB1, HMGB3, TYMS, SLC25A5, CENPH, VBP1, PDCD10, PSRC1, MT1HL1, NUF2, CDC20, HSP90AB1, CCNA2, TRMT5, SPTSSA, CDKN3, KIF4A, CDT1,
MT2A, SNRNP25, ATF4, HNRNPR, TRIP13, RFC3, RFC2, SNRPD3, UNG, PAICS, ZWINT, NCAPG, MTHFD2, SRSF2, MTHFD1, DKC1, ECT2, PCNA, PPT1, UBA2, TTK, NDC80, PPM1E, COX8A, RMI2,
TK1, H2AZ2, MEST, SGO2, ZNG1A, SNHG6, ISOC1, SIVA1, XPOT, STT3A, AURKA, MAD2L1, MSH2, H4C3, HMGN3, CENPW, NUP37, CBX3, RBBP7, LBR, VKORC1, UBL3, DEPDC1B, RRM2, HADH,
USP1, GGCT, CDK4, TUBA1B, ENOPH1, MND1, ATP5MC1, VRK1, PEG10, PTTG1, CDK2AP1, CKS1B, MCM10, EIF2A, GET1, RAB13, TOPBP1, TUBA1C, LSM5, RAD51C, PRR11, ZCRB1, SIAH2, NET1, DBI,
TMEM14B, MCM3, KPNA2, PLP2, HNRNPAB, TPX2, TMPO, HPRT1, GGH, PPP1CA, CENPA, NEDD1, DHTKD1, YWHAQ, SRSF1, ILF2, PTMAP5, GINS2, CHCHD2, PTP4A2, DANCR, ANAPC11, YBX1, KIF11, RNF138,
SPC25, CFAP20, ALYREF, FEN1, ERH, ZWILCH, EIF1AX, DCK, TMEM38B, SEH1L, GNPNAT1, PRC1, RRM1, TUBB, STRA13, PAFAH1B3, DEPDC1, BLVRB, PRELID1, NDC1, TRA2B, ANLN, KPNB1, INTS13, STIL,
ANP32E, ASS1, OXCT1, GPN3, THAP12, ATP5F1B, EEIG2, AIDA, MORF4, SNRPB, NDUFS3, GPX4, EXOSC8, EIF4A3, MRPL3, MT1X, APOBEC3B, NUSAP1, RTN3, DEK, CIAO2A, MLH1, PSMG1, NOL11, MRPL13,
UBE2C, KIF2C, PRDX3, BIRC5, DCXR, MZT2A, RAD21, KCTD3, MRPS30, HNRNPC, ATAD2, TMEM258, NPM1, BRIP1, NUCKS1, MGME1, UBR7, POLR2I, C17orf58, MCUR1, KIF14, CMC2, RFC5, DLGAP5, RAN,
LSM4, HDAC1, TXNDC12, GMNN, ASNS, HMGB2, CEP55, CENPL, CSE1L, SET, ITGAE, PTGES3, GPR160, ACTL6A, ARL6IP1, BRI3BP, PFN1, MRFAP1, DNAJC9, SHCBP1, DHFR, FIGNL1, H2AZ1, ANP32B, FBL,
SETP4, XRCC5, MCM6, PGRMC1, MT1H, DDX39A, H2AX, RBBP8, RAD51AP1, CDV3, PKIB, SMC2, SNRPD1, TMEM14A, SAPCD2, CDCA7L, FANCI, MT-ND2, LSM3, CKS2, HAT1, OIP5, IARS1, RFC4, HNRNPA2B1,
RNASEH2A, GARS1, MELK, SNRPD2, CACYBP, ANXA5, SLC6A14, SNRPF, CCNB1, CDCA3, RPA3, CENPU, JTB, DUT, AMIGO2, HLTF, LOC100506847, CENPN, DNMT1, SNRPG, ZNF367, CYC1, MRPL15, MYBL2, NCAPG2,
HSPE1, SLBP, BMPR1B, TOMM6, PTMA, PHB2, NOP58, NUDT21, ORC6, UHRF1, RMI1, PBK, SNHG1, NUP107, GLO1, SACK1D, ITGB3BP, UBE2T, CENPK, CCT6A, TOP2A, HINT1, SLC39A6, SMC4, DDIAS,
RANBP1, TMEM123, HACD3, GINS1, CDK1, MIR1244-3, POLE3, RACGAP1, DCPH1, HMMR, NAE1, MCM2, PPP1CC, NHP2, CDCA5, CEP15, KIF20A, HAUS1, VDAC2, TMEM106C, ODC1, PRIM1, HMGB1, NTAQ1, GON7,
AARS1, UBE2S, MCM7, E2F8, GTF3A, SKA2, HTATSF1, TOMM5, PSMB6, RUMY4, DCLRE1B, RBMX, LRR1, SPIN4, HMGN2, C1QBP, MRPL51, MCM4, PRDX4
